Organism: Homo sapiens
Source: Enrichr library LINCS L1000 Chem Pert
Set type: genes differentially expressed after treatment with a drug or compound
Resource: https://clue.io/

Up-regulated or higher (82):
AASS, ABHD6, ADRA1A, ADRA2B, AOX1, ARHGAP19, ASAH1, ASRGL1, ATN1, ATP2B3, ATP6V0A1, BRD3OS, CBX3, CCND2, CD163, CDH3, CDKN2A, CHRM3, COPS7B, COPS8, CPD, CRTAP, EDA2R, ESR1, FSD1,
FUBP1, GAPDH, GFUS, GMFB, HMBS, HNRNPH2, HUNK, IFNAR1, IL16, IMPG1, INPP5B, INTS9, ITCH, ITGA2, ITGA8, ITGB3, JAG2, KAT8, KCND3, KCNK5, KNG1, KRT5, LAMC3, LGALS8, LMO4,
LSM14A, MAGI2, MAPK1IP1L, MARS1, MDN1, NOS3, NPR1, NPRL3, NPY, OGT, OSBPL7, PGGT1B, POLR3G, POM121L9P, PRLH, PRPF18, PSG3, RELB, RFX1, SEC63, SNX11, SOS2, SYT11, TAFAZZIN, TAPBPL,
TBC1D1, TM4SF1, WNT7A, WSB2, XPNPEP1, YME1L1, ZNF493

Down-regulated or lower (54):
- HAT1 (histone acetyltransferase 1)
- FZD1 (frizzled class receptor 1)
- CREBZF (CREB/ATF bZIP transcription factor)
- HCG4B (HLA complex group 4B)
- ZNF83 (zinc finger protein 83)
- NR3C1 (nuclear receptor subfamily 3 group C member 1)
- ACSBG1 (acyl-CoA synthetase bubblegum family member 1)
- ZNF91 (zinc finger protein 91)
- NREP (neuronal regeneration related protein)
- CDC14B (cell division cycle 14B)
- CMAS (cytidine monophosphate N-acetylneuraminic acid synthetase)
- HBS1L (HBS1 like translational GTPase)
- HCN2 (hyperpolarization activated cyclic nucleotide gated potassium and sodium channel 2)
- CORO1A (coronin 1A)
- PLSCR1 (phospholipid scramblase 1)
- ZNF821 (zinc finger protein 821)
- BTNL2 (butyrophilin like 2)
- DSCR4 (Down syndrome critical region 4)
- ART3 (ADP-ribosyltransferase 3 (inactive))
- KDM3A (lysine demethylase 3A)
- BCAT2 (branched chain amino acid transaminase 2)
- CTNND1 (catenin delta 1)
- MAMLD1 (mastermind like domain containing 1)
- ARTN (artemin)
- CYLD (CYLD lysine 63 deubiquitinase)
- COL8A1 (collagen type VIII alpha 1 chain)
- ZNHIT2 (zinc finger HIT-type containing 2)
- CSNK1A1 (casein kinase 1 alpha 1)
- CIB2 (calcium and integrin binding family member 2)
- CYSLTR2 (cysteinyl leukotriene receptor 2)
- DHRS2 (dehydrogenase/reductase 2)
- IGFBP1 (insulin like growth factor binding protein 1)
- CCNF (cyclin F)
- SLC35A1 (solute carrier family 35 member A1)
- PHKB (phosphorylase kinase regulatory subunit beta)
- IGFBP3 (insulin like growth factor binding protein 3)
- ATP6V0A2 (ATPase H+ transporting V0 subunit a2)
- GZMK (granzyme K)
- TFDP1 (transcription factor Dp-1)
- NMT1 (N-myristoyltransferase 1)
- ATP2C1 (ATPase secretory pathway Ca2+ transporting 1)
- ASAP3 (ArfGAP with SH3 domain, ankyrin repeat and PH domain 3)
- ZNF79 (zinc finger protein 79)
- ZNF783 (zinc finger protein 783)
- CNTNAP1 (contactin associated protein 1)
- ZYX (zyxin)
- CREBBP (CREB binding lysine acetyltransferase)
- CASP6 (caspase 6)
- ZNF862 (zinc finger protein 862)
- EHD1 (EH domain containing 1)
- CEP83 (centrosomal protein 83)
- ZNHIT6 (zinc finger HIT-type containing 6)
- DNAL4 (dynein axonemal light chain 4)
- ZSCAN12 (zinc finger and SCAN domain containing 12)

Set: CPC003 HCC515 24H-nizatidine-10.0
